# GSE147240 3 V 4 DASATINIB HUMAN

Organism: Homo sapiens
Source: Enrichr library RummaGEO DrugPerturbations 2025
Set type: genes differentially expressed after treatment with a drug or compound
Resource: https://rummageo.com/

Up-regulated or higher (500):
NDUFV3, SERBP1, TBL1X, GGCT, POLR2A, CERCAM, TULP4, FAM120A, RNASEH2A, AUP1, PIH1D1, CCT6A, PTPRD, OGFRL1, AP2B1, RPN1, CHCHD3, PCTP, TRIM33, RPL29, PARM1, CARD19, CRIP2, CCNL1, RABIF,
AASS, CFAP70, COL5A2, UTP4, SLC9A7, CAPN2, ZNF689, DMTF1, DCAF7, BUB1B, NBPF14, CASP9, SEPHS2, RAB20, TRMT11, IARS2, GPBP1L1, DMPK, SETD5, PLEKHA8, CDK2, CEP85, LRBA, STMN1, WDR35,
FOXM1, SFI1, ACAP3, NCDN, CTNNAL1, NR2C1, CCND2, RASSF3, KLHDC4, PAPLN, CPXM1, VGLL4, GORASP2, BCLAF1, ALPK3, HMGXB3, POLD2, KRIT1, PPP3CA, NUF2, DTYMK, SLC66A2, TBCC, FER, HERPUD2,
SPATA31H1, ATP6V0D1, NCAPD3, ZNF146, SLC31A1, SERF2, LMBRD2, EIF4EBP2, RAB33B, FZD8, DHDDS, SLC41A3, HMGN1, CDK5RAP1, SPART, POMGNT1, UNC45A, MPLKIP, CDC42SE1, C6orf62, MEGF10, TIMP3, RPS2, NDUFAF7, RPL36,
STXBP4, ZFP90, RPS27A, CUL4B, VPS37A, MXRA8, MARCHF7, CAPZA2, TRIM55, HNRNPA1, FRAS1, PPCS, NFE2L2, RAB5IF, MAP4K4, SMOC1, RYR1, PSMD5, ACVR1B, HNRNPUL1, CIZ1, TGOLN2, MTPAP, C2CD3, JAM2,
PTMA, GNG12, RANBP2, RAVER2, ST6GAL1, ANO2, MYO1E, POGZ, EIF3B, DLST, MAGOHB, RPL11, DDX6, BMPR2, RAB6A, DHX30, CCT8, ARRB1, TREML2, GOLGA8B, FYTTD1, MON2, HNRNPA0, DYNLL1, EXT1,
ITGA6, SPEG, ERCC6, SLC12A2, SEC14L1, APRT, ASDURF, WDR75, SBF1, SRRM2, C1D, MRPS16, ATP5MC3, ADAMTS4, POTEF, IPO7, GTF2I, VAPB, ZNF200, MAPK8IP3, SH3PXD2A, MLXIPL, SUPT7L, WDR6, PKN1,
CYBRD1, MRRF, CNN3, BRD4, KIF1C, HSD17B11, SLC25A12, ASB18, DNAJC13, RAB40C, RHBDD2, MYOG, SLC36A4, COL4A2, DHX9, DHX34, ANKRD50, TTC21B, OXSR1, MARCKSL1, QARS1, DTX4, PTPRF, RPS28, AFG3L2,
SRRM1, FLNA, LIFR, TXNL1, ZKSCAN1, SEC16A, SNX8, TRPV4, PIP4K2B, CISD1, SDC3, NCOR1, ENTPD6, CYRIB, RPL18A, ERCC8, SLC16A1, ATP5F1B, REST, NRDC, PLEKHM2, SLC30A5, NCAPD2, ATP6V0E1, NAA80,
MACF1, ENOSF1, MAPK8, CRYZ, KDM5A, ANK2, POMT1, KCTD17, FKBP8, DAZAP2, TYSND1, GUCY1A2, FGFRL1, SEPTIN2, RPS18, GSTM3, FOXD4L5, CHRND, GPATCH11, NECAB3, MSTN, IQCE, NUBP2, APLP2, PANK1,
COA1, AHNAK, TNNC1, RYR3, ARPC5, CIRBP, LAMB1, DES, ARHGEF12, TARDBP, PA2G4, SRPK3, LAMA5, MMD, NUDT2, PALM2AKAP2, RPL27, HUWE1, MCPH1, MFAP2, PMS2, GNAI2, ZBTB9, SRFBP1, PDGFD,
COL4A1, MYCBP2, TMEM167A, TXLNA, CKB, MEN1, COX7C, SNX5, UBFD1, EIF4A2, SRSF1, TJP1, FGD4, CRY2, MTDH, UBE2H, H1-0, CTNNA1, ATP5F1A, ANKFY1, C11orf98, SLC11A2, RPL38, KDM3A, MED12,
POLA1, TMSB10, SPSB1, CCT2, TPCN1, SLC35C1, OLFM2, CBX3, MICU3, COL1A1, GTF2H5, PROSER3, ITGA7, MDN1, GOLGA6L9, C4orf54, HSP90AA1, NRBP1, TAF6, SLC35D2, TNNT1, ANXA6, PARVA, NUP205, UBP1,
PTGFRN, TET3, LMO2, RPS19, CPT1B, POLR3H, PJA2, MICU1, GTF2F1, SUPT5H, CEP170, RPL37A, PARP11, STC2, SOD2, KIF17, RPAP1, MED23, TACC3, CHPF2, TFRC, PDCD11, KIF22, COL3A1, LENG8,
GLE1, ERI1, MDH2, ZNF888, DNAJC5, GLG1, PKDCC, RGMB, MAP3K3, STRBP, DDX17, SON, UAP1, STAT5B, IRF2BP2, RAD50, TMEM51, OLR1, RHOT2, MYH9, ZNF44, NCOA4, MAU2, BAK1, MTCL1,
METTL17, PLIN3, RPL41, DOT1L, LDLR, OGFR, THOC1, SNORC, CHD4, MAP1S, POLR1A, CNNM3, SULF2, RASSF4, YWHAQ, PRPF39, ENY2, GOLGA2, OAZ1, TECPR1, CMIP, COL18A1, ANKRD36, CHRNA1, CPSF4,
PPIE, ACIN1, PARP12, FZD9, GPR176, UXT, FAT1, PHGDH, AASDH, LAMA2, ATF7IP, ELAVL1, DBNL, ABL2, ARID5A, NXPE3, CDC42, PALLD, SORCS1, STAMBP, CRTAC1, RBM20, TOX4, CPLANE1, ISG15,
GSKIP, CDK6, RPL10A, NSUN4, SMARCC2, TAF1B, SLC7A11, IL6ST, MAP3K7, AAK1, TXNDC5, MAP4, CALCOCO1, RAP1B, ZNF703, NPAS2, FTH1, SEC14L2, UBR4, COPA, ZXDA, UTS2R, LRSAM1, GOLGA7, SUGT1,
PAFAH1B1, ZNF737, RPL31, VPS72, GLO1, BPTF, POLR2B, COPZ1, CCN2, NPPC, SNRNP200, GTF3C2, SLC33A1, MYH11, TAF7, TYK2, SIRT1, DZIP3, CCAR2, IGF2R, TMEM259, FHIP1B, PDCD6, ARHGEF1, DMRTB1,
HLA-B, AHI1, HSPA8, PDXK, KDM4B, CTNNB1, AP1M1, SACM1L, MGAT5, TRIO, TPM1, AP5B1, ZSWIM6, GZF1, POU2F1, SF3B1, ATP1A4, TPI1, HIC2, TSG101, UBE2J2, IMP4, PLXNB2, NF1, AKAP9

Down-regulated or lower (35):
AGRN APMAP ARF1 CDC7 CDK4 COL14A1 DDX46 ECPAS EEF1A1 EIF4H GANAB HNRNPA2B1 MAN1C1 MRPL48 OS9 PLEKHA4 PLXNA1 POTEF PRKAR1A RACK1 RPL15 RPL17-C18orf32 RPL4 RPLP0 RPLP1
RPS17 RPS3 RPS6 RPS8 SARS1 SF3B6 SHMT2 SMARCB1 SMG1 TTR

Study: GSE147240
